Organism: Homo sapiens
Source: Enrichr library RNAseq Automatic GEO Signatures Human
Set type: genes differentially expressed between conditions of a GEO RNA-seq study

Up-regulated or higher (250):
ELOVL1, TADA1, ANAPC2, CREBBP, PUS7L, ZHX3, NAA15, CH507-9B2.5, PRDX4, PARP1, SF3B4, SETD1A, IMPDH1, RPS6KA4, URB2, NELFCD, SPN, DNAJC14, NEFH, RREB1, TAF6L, TCERG1, TRIM33, NFX1, MRPS17,
PAFAH1B3, PSMD5, NUP85, CHERP, TOMM22, ZMIZ2, NOP14, NUP50, POLR2A, CBFA2T3, STARD7, U2AF2, RTL10, TUSC2, POGK, PRP4K, SETD2, RRS1, NCOA6, SH3PXD2A, PTBP1, SAFB2, CSE1L, C1orf52, SNAPC4,
SRM, EIF3B, CD320, HMGB3, PDCL3, RPS26, AC234582.1, HS3ST3A1, ABCF1, GOLGA8A, HNRNPH1, MEIOB, POLR3H, SACS, MPHOSPH10, MBD3, CCDC8, UTP18, MARS2, VKORC1L1, NSUN2, PPAN, CNTF, DDX56, CWF19L1,
METTL1, DHX15, CLPTM1, MRTO4, NUCLEOLIN, PABIR1, SRRM1, MRTFB, PRPF19, SNRPE, DESI2, COPRS, UBAP2, AHCTF1, NUP153, LRFN4, ZNF770, UBE2D4, GNL3, AKAP1, RDH13, PHRF1, DIXDC1, ZNF696, HCFC1,
LANCL2, DNTTIP2, SLC61A1, ARHGAP11A, ZBTB12, RPUSD1, REPIN1, LSG1, JMJD8, WDR33, ADI1, ZNF512B, CNOT9, POLR3K, TATDN2, RNPS1, RNF34, MRM2, NACC1, TYW1, NOL6, ERCC6L, DHX9, CDC73, PRR12,
GEN1, NAA25, TUBB, WDR6, ATXN7L3, OPA3, PNN, METTL13, TMEM109, POP4, MUC1, COLGALT1, RRP15, PSMD2, AGFG1, SETD1B, ZC3H18, MRPS7, PRR19, CTCF, PIK3R2, ABT1, LUC7L2, PRRC2C, POLR1C,
EIF4G1, RANBP1, SAMD1, BRMS1, LUC7L3, SLC52A2, KAT2A, PRPF4, IP6K1, BANF1, KCNQ5, CLSPN, CTSA, ARMC8, LUC7L, SCAF1, ZSWIM1, NSF, NOP16, AC004057.1, NUP214, HYAL2, NKTR, ATAD3B, PAK2,
EHMT1, VDAC3, PHF23, UBAP2L, SRSF1, RAB5C, UBQLN4, LRCH3, ZMYND19, KLF16, TOR1A, NCLN, NOP2, SSNA1, FXN, TARDBP, TRMT10C, PRR13, RAB5IF, SNRNP25, NOP56, UHRF1, TMEM177, AMD1, UBTF,
PSEN2, TMEM203, GEMIN4, APEX2, EIF4ENIF1, LAMP1, BRI3BP, CARS2, FTSJ3, POLR1G, PAGR1, E4F1, NETO2, SAFB, NACC2, JMJD4, TRIAP1, DRC8, USP14, DPP9, ACIN1, KCNH2, FOXM1, GRWD1, WNT5B,
FASTKD3, ABCF3, TLCD1, ERF, IMP3, CDK12, RANBP3, CASP2, RP11-438J1.1, LDB1, PLD6, AP5M1, SNRPC, TOMM40, NOL11, TRMU, TACC3, HEATR3, PRDM10, MAD1L1, RRP36, MAP3K11, SOX12, LARP4B, TDG

Down-regulated or lower (250):
SLC25A36 IL18 ADM2 ACTR1B ZNF529 TANC2 CSRP2 MYLK MAP1LC3B HDAC5 PARD3 FAM227B AP000304.12 HLA-E DUSP16 MCFD2 YPEL5 PCK2 SYTL4 ZBTB43 ZNF730 SLC1A5 GFPT1 TRIB3 TCP11L2
GBP5 BCL2L13 FDFT1 CARS1 SRPX2 TP53INP2 PPP1R15A CREB3L4 KIF13B FCGR2A CHMP5 ZNF512 ZNF846 LYRM1 GPCPD1 ST6GALNAC1 SDHAF4 ZNF274 TAPT1 FAS CEBPB ATF4 FAM231D PHLDA1 OR8G3
NPC1 BACH1 ANKFN1 PPP4R1L KLHL6 SGSM3 BCAT1 RAD21L1 DDX60L PLAG1 GOT1 PCED1A MARS1 RNF170 TNFAIP3 AC241585.1 SHMT2 SLC30A1 ZNF699 B4GALT1 ASCC1 ING4 ATOSA DAPP1 DDIT3
DMXL1 RP11-495P10.9 TMC7 SRPX CCPG1 ACBD7 NR4A3 GABARAPL1 WDFY1 KDM6B KLF10 SPAG4 PDCD4 GPD1L OR51B5 EEF2 VAT1 MSH5 ZNF776 DCP2 FBXO33 HSPA5 NBAS STXBP6 FBXL20
JMJD1C SLU7 RP11-705C15.2 TBC1D15 MEX3C MAFF MOSPD2 XBP1 RB1CC1 FOSL1 WDR41 FCHO1 ULBP1 ZNF816-ZNF321P EMBP1 SESN2 PIP4P2 TNFRSF10B SLC7A5 NBR1 SLC3A2 FIG4 CREBRF PABIR3 TSEN15
ACVR2B RPL32P29 PHGDH RP11-382A20.3 DUSP8 CTF1 CSRNP1 ACSM3 SLC12A4 ATF3 LONRF1 STXBP2 SERINC3 TLR6 LANCL1 DUSP5 SPG11 CAMLG SLC7A11 FOSB MBNL2 WARS1 BKGD PRKAB2 DHTKD1
CEBPG CALCOCO2 IQCH JMY TSLP KCNK9 TMEM87B GDA FEV IFTAP JUN CPS1 KLC4 HERPUD1 SLC1A4 GADD45A ACAD10 FCER1A PELI2 LZTFL1 SH3BP2 PYCR1 ADPRHL1 ABCB7 GARS1
ABCB1 RUSF1 GCC2 GARRE1 PCNPP3 MYOF BCKDHA FAM53C RSL24D1 BCAR3 IQCB1 ARHGAP25 NTRK1 CATSPER1 BBC3 KLF6 HMGCL BBS2 ZNF264 TDRKH PHLDB3 AMFR STAT5B PSAT1 C10orf95
RBL2 EFL1P1 LINC02898 AHCYL1 PAIP2 NFKB2 TP53TG3 WHR1 ZNF548 KYAT1 AIG1 MTHFD2 CLCNKB PXK ISG20 OLFM2 CTH UBE2B DNPH1 EPHX2 ASNS FRRS1 FSTL4 ZBTB10 ZNF469
ZNF184 CCNDBP1 GLB1L GTPBP1 ZBTB21 MCEMP1 SH3KBP1 HS1BP3 INHBE CYLD CCNB1IP1 NKD2 C3orf86P PIGP SMCO4 EPC1 SERTAD1 AARS1 PRKG2 FBXO32 ZFP36L1 RMI2 RHOQ NEDD4L TMEM268

Set: Dynamic Induction Drug Stress-Responsive GSE131823 1
Study: GSE131823
